BA-19-VU85_0.1uM
Homo sapiens, Harmonizome dataset NIBR DRUG-seq U2OS MoA Box Gene Expression Profiles

Dose=0.1uM, Irbesartan, Angiotensin AT1 Antagonists targeting AGTR1 (Novartis, 3749)

Link: https://pubchem.ncbi.nlm.nih.gov/compound/3749
Set type: drug perturbation
Association: gene-drug perturbation associations by differential expression of gene following drug perturbation
Measurement: gene expression by RNA-seq

Increased expression (16):
- RPL32 (ribosomal protein L32)
- PSMB7 (proteasome 20S subunit beta 7)
- PPDPF (pancreatic progenitor cell differentiation and proliferation factor)
- SNRPD2 (small nuclear ribonucleoprotein D2 polypeptide)
- TIMM8B (translocase of inner mitochondrial membrane 8 homolog B)
- TNNT1 (troponin T1, slow skeletal type)
- SPCS1 (signal peptidase complex subunit 1)
- SF3B6 (splicing factor 3b subunit 6)
- TCP1 (t-complex 1)
- MYL2 (myosin light chain 2)
- VPS35L (VPS35 endosomal protein sorting factor like)
- EIF4E2 (eukaryotic translation initiation factor 4E family member 2)
- DNAJB11 (DnaJ heat shock protein family (Hsp40) member B11)
- CKLF (chemokine like factor)
- OTOP2 (otopetrin 2)
- EIF3H (eukaryotic translation initiation factor 3 subunit H)

Decreased expression (7):
UFC1, JPT1, THEM4, HEXD, MCUR1, ELAVL1, CXCL14
